# KRTAP4-11

Organism: Homo sapiens
Source: Harmonizome dataset LINCS L1000 CMAP CRISPR Knockout Consensus Signatures
Set type: gene perturbation
Association: gene-gene associations by differential expression of gene A following perturbation of gene B
Measurement: gene expression by L1000 assay

keratin associated protein 4-11 (NCBI Entrez Gene Database, 653240)

Increased expression (250):
NUDT9, RARRES1, ERAP2, PCP4, MS4A6A, RNF167, CADM1, CAMK2N1, ISG20, GNAS, CTSS, IL1R2, MAL, INHBA, KYNU, EVI2A, HDAC9, LPAR6, IFI27, PAK1, GCA, HSPH1, GPNMB, H2AC6, CSGALNACT1,
LTF, COG7, GPRC5A, NRCAM, HSPA2, PHYH, DHRS9, FOXG1, IFITM1, WFDC2, TNFAIP3, PLCB1, TMEM47, FAM171A1, LCN2, H1-2, PLA2G2A, GPR65, AGT, CXCL8, CNN1, EGR1, STK38L, CCNB1IP1, OAS1,
SST, IFIT1, PIGP, TSPAN1, CEACAM1, DACH1, MGAT4A, SLA, MERTK, TLR4, RNASE6, AGR2, SAMHD1, S100A10, CLEC2B, SPATS2L, ADD3, GPM6B, POLDIP2, ASRGL1, CHEK2, ACTG2, CARMIL1, MSMB, SAT1,
ATF3, HERC5, P2RY14, NME4, GMDS, CD74, SNHG32, LGALS3, GCNT3, ARHGEF3, TSPAN31, ELF3, LGR5, COCH, MRPL48, LEFTY1, DNMT3A, RNASET2, LOXL1, FYB1, DAZAP2, GYG1, ERBB4, PALLD, UCP2,
RTP4, FOXC1, CDKN1A, CD8A, LZTS3, STXBP6, NAT1, SH3BGR, EIF1AY, CLDN7, HSPB1, MS4A4A, GDE1, LXN, CASP10, CFB, UPK1B, DKK1, MFAP5, ACP5, MAGEA12, RELB, GSTO1, GZMB, SORBS1,
CPVL, H2BC5, MICAL2, TMEM126B, RAB11FIP1, BIK, SLC15A2, PLEKHB1, ENC1, RGS10, MXRA7, LSM1, MYCL, IFI6, FZD5, RPP38, QDPR, SELENOT, FHL1, MAN1A1, HSPA6, EXOSC4, KDELR3, DNAJB1, SERPINF1,
RSL1D1, KLF2, FEZ1, TCEAL2, CXADR, ALDH1A1, RSAD2, ESD, KDM5D, GZMH, ISG15, ALDH1A3, ATP6V0B, CARHSP1, IFITM3, ATP5F1C, IRF6, SNAP25, H2BC12, TCIM, MAP2K6, FXYD3, C1QTNF3, EPCAM, GALC,
HS2ST1, KIN, LAMC2, MYO5C, DDIT3, DEPTOR, IL2RG, CYB5B, CTSB, TPM4, ARHGAP15, ACKR3, UFD1, SKIC8, ANXA1, ADA, CST3, OTULINL, F2RL1, NKG7, IFI35, ALDH7A1, GNLY, LY86, LRRN3,
EFNA1, CYBA, REEP5, CEBPG, GLUL, CHMP2B, HCK, PLAUR, IFIH1, CCL5, PSMB3, BEX4, SLC39A4, MBD1, OASL, REG1A, ZEB2, CSTA, ODAM, HIGD1A, TXNDC9, NPC2, SP100, HLA-DRB1, CCK,
FABP1, IFT52, GPX2, CES1, FGFBP1, CHKB, USP18, CALB1, SLC44A4, GALNT12, ARRB2, IFT20, RUBCNL, POLB, OPTN, GALNT1, PDP1, PTP4A1, ESRP1, MSX1, PRPF18, CRIP1, PARL, SH3GLB1, MRS2

Decreased expression (249):
SSBP2, TXLNA, DNAJA3, SCGB2A2, TMEM45A, HELLS, MTCL1, ARHGAP29, HOPX, GAL, DEGS1, NUSAP1, MAP7, IGFBP4, NAV2, CHI3L1, HOXC6, PRG2, ACSL1, ADGRF5, SCGB1D2, CD40, MGLL, NNMT, PDGFC,
GBE1, FIS1, CLC, GTSE1, IMPA2, RRAGA, P4HB, SPON2, WEE1, PRDX2, VCL, FANCG, PTP4A2, TIMM22, ZMIZ1, ADIRF, PTCH1, CIT, NES, PLCB3, ZNF160, SERPINB4, FUBP1, TSPAN5, GRAMD1C,
XIC, SMC1A, FSTL1, NOTCH2NLA, OBSL1, MYBL1, BRCA1, KIF18B, MAOB, ACADVL, LUC7L3, TNC, TM9SF3, KANK2, P3H2, ATP1A1, ZBTB20, LMNB2, ANPEP, TNS3, HBB, KAZN, CA2, CAV2, GLOD4,
LOXL2, ZNF512B, PDZK1IP1, DNMT1, ORC1, SERPINE2, PBX3, DOCK9, FAM3C, CALML3, PXDN, NVL, RPL10, ERLIN1, RXRA, FBXW12, HNRNPA3, RBM26, DHCR24, DYNLL1, KIF20A, VAMP1, WWC3, LONP2, KANK1,
CBX5, HBD, SLC38A1, KRT1, BASP1, PPL, ARNT2, GNG12, SPINK2, NEAT1, KRT2, COL6A3, MAP3K5, ALB, COL1A1, DSC1, CCNL2, WDTC1, HMG20B, LSM5, RGCC, GAS1, DPYSL3, SYNE2, TXNIP,
TENT4A, NSUN5P1, CDC7, NSD2, KLK7, CYB5A, ATXN7, LORICRIN, PRKDC, IPO9, CALML5, CLIP2, ETS2, KCTD3, KPNA6, OGT, LRP8, TUBB2B, FOXM1, IL7R, CYP2B6, PPBP, CPA3, FJX1, NXN,
ECHDC3, PRR11, CDC42EP3, ICMT, MSN, GEMIN4, GUSB, NPTX2, SLCO1B3, SLCO4A1, CRABP2, ANXA10, DDX21, AMIGO2, STEAP3, HAUS2, SPRY4, DCLK1, HNRNPA2B1, SLC75A1, ZBTB18, EDRF1, AGRN, HPGD, DSC2,
RANBP6, GAPDH, TFAP2C, HLA-DQB2, MSANTD2, TWIST1, SEPTIN10, COL4A1, PTPN13, RFTN1, VCP, COL4A2, HAL, SRSF4, FADS1, PUM3, PRRC2B, OXTR, ZWINT, TIMP1, SETD5, CYP39A1, HABP2, TYMS, ARHGAP19,
DDX3X, NID2, ACO1, COL3A1, UBA1, HNRNPA1, CXCL14, CDC25B, SOX11, FGFR1, EHD2, PTPN3, RCL1, CDH3, PHC2, SLC3A1, XPO7, PRC1, ZNF721, SCRIB, NHLRC2, GABBR1, DNM1, AUTS2, FASN,
LPCAT1, SHOX2, RTF1, HMGB2, CYP2C18, SH3BGRL, CA12, S100PBP, HNRNPH3, KCNS3, PLK1, ADARB1, SMARCA4, EXOSC10, CRYBG1, APMAP, PILRB, NEMP1, FBP1, CAV1, CLU, LY6E, MFN2, PRKAR1A

Link: https://ncbi.nlm.nih.gov/gene/653240
